CACNA1D knockdown 96h A549
Homo sapiens, Enrichr library L1000 Kinase and GPCR Perturbations

Set type: genes differentially expressed after knockdown, knockout, mutation or overexpression of the named gene
Resource: https://clue.io/

Up-regulated or higher (300):
ABL2, ACSL6, ADAM3A, ADARB1, ADCY7, AKAP9, ALX4, AMZ2, ANKRD34C, ANP32CP, AP3B2, APOBR, APOL3, ARHGEF15, ART1, ASB1, ASPH, ATG10, ATP11B, ATXN3L, AVPR1A, BBS9, BCL2, BLZF1, BMP8A,
BPNT1, BRSK2, BTF3, C5AR2, C8G, CABP2, CACNA2D1, CADPS, CAPN2, CASD1, CASP10, CAV3, CCDC87, CEND1, CFAP70, CHAT, CHRM4, CHRNA10, CLASP2, CNGA3, CNTN2, COL4A1, CPLANE1, CPLANE2, CRHR1,
CTSL, CUL7, CYP26B1, DAPK2, DGCR8, DIO1, DIPK2B, DNAJB14, DOCK6, EFNA2, ELOA2, ERBB3, EXOSC1, EXT1, FBXO38, FCAR, FGF23, FICD, FLT4, FN1, FOXC2, FOXD3, FRMPD1, FRMPD4, FUBP3,
FUT9, FXR1, FZD8, GALNT8, GBF1, GHRHR, GJA9, GLI2, GLS2, GNA15, GNG3, GNRH2, GNRHR, GPR135, GPR85, GRAP2, GRIN2C, GRIP1, GRM2, GSC2, GSN-AS1, GUCA2B, H3C1, H4C13, HCN4,
HCRTR1, HERC2, HES2, HIKESHI, HMBOX1, HOXD1, HOXD12, HRH1, HSPA9, IFI44, IFNAR2, INTS7, IPO7, IRF6, ITFG2, ITGB1, ITIH4, ITPKC, JCAD, JPH3, KAT8, KATNIP, KCNA10, KCNH6, KCTD17,
KDELR1, KDELR3, KDM5A, KDR, KIAA0319, KIAA0408, KIAA0930, KIF1C, KLF11, KMT2D, LAP3, LCT, LHFPL2, LILRP2, LINC00588, LINC01558, LOC100130741, LOC100170939, LOC100272216, LOC100506571, LOXL2, LRIT1, LRRC1, LRRC36, MAP4K3,
MAPK8IP2, MAPKAPK3, MATR3, MCM3AP-AS1, MED25, MGAT3, MGAT4C, MGMT, MID1, MINDY2, MIR600HG, MIS18BP1, MOGAT2, MRPS2, MRPS27, MT3, MTMR8, MTOR, MUSK, MVB12B, MYCNOS, MYF5, MYH4, NARF, NDRG4,
NEK1, NFATC1, NFKBIE, NOL4, NPBWR2, NR2F6, NR5A1, OCM2, OLA1, ONECUT2, OR7E87P, OSBPL1A, P2RY6, PACS1, PAPOLB, PDC, PDE6G, PDE7B, PELP1, PEX6, PHAF1, PIK3C3, PIN1P1, PKD1L1-AS1, PLA2G2E,
PLA2R1, PLCB2, PLCH1, PMS2P4, PNPLA4, POU3F1, POU6F2, PPARA, PPFIBP1, PPP4R2, PPRC1, PPY, PRKAR1B, PRKG1, PRLR, PRPF40A, PRPH2, PRX, PSG4, PTH2R, PTPRB, PTPRN2, PVT1, PYY, R3HDM1,
RAB6A, RASIP1, RBMXL2, RFX1, RGR, RIGI, RNF17, RNF19B, RNF32, ROBO4, RSPH6A, RXFP3, SCN2B, SERGEF, SETX, SH2B1, SH3PXD2A, SLAMF7, SLC19A4P, SLC29A1, SLC35F5, SLC48A1, SLC68A1, SLC7A4, SMPDL3B,
SNAPC4, SNCB, SPAG16, SPOCK3, SRY, SSH3, ST6GALNAC2, ST8SIA3, STAT1, TAF1B, TAF7L, TBC1D2B, TCP10L, TEX13A, TEX13B, TF, THAP9, TICAM1, TIGD6, TNFSF18, TNP2, TOPORS, TRAPPC13, TRIM25, TRIM29,
TRIM3, TRMT9B, TRPC5, TSPAN12, TSPAN32, TTC22, TUB, TYMS, VAC14, VAMP1, VANGL1, ZBED4, ZFP69B, ZMYM5, ZNF204P, ZNF236, ZNF33B, ZNF355P, ZNF440, ZNF551, ZNF571, ZNF7, ZNRF4, ZPR1P1, ZXDB

Down-regulated or lower (300):
BRF2, SEC14L4, DBI, PIK3CB, SDC1, INVS, KDM1A, CD9, GMEB1, KPNA2, FBXO5, ACAD8, PSMB6, CUTC, CTPS2, CDC25B, IDH1, ANXA1, PCLAF, MTRR, HGF, NARS1, ITGB3, PCNX2, LDLR,
MS4A1, OR7E36P, SLC37A4, PI4K2A, USH2A, DIAPH3, CAV1, FLOT2, CPE, BORCS6, SLC38A1, NT5E, GPATCH2, BID, CALB2, BCKDK, HIGD1A, LGALS4, CD1C, TNPO3, NFIC, PPP6R3, VBP1, CIAO2B, CNKSR1,
CD63, TMEM134, RRM2, KRT81, RPL41, PDCD1, SMURF2, XYLT2, AOAH, MC3R, ACTN1, RBBP9, COTL1, LGALS1, TES, CR1, RAB29, CACNG1, SEMA3A, GRTP1, IQCB1, ZNF280A, RLIG1, CHRNA4, ZNF324,
PGRMC1, COA3, SND1, SETD1A, ACACA, TNFRSF1A, HDAC6, ENOPH1, UIMC1, NOC4L, NDUFB6, PXDC1, YJU2, UBE4B, PI4KB, SCGB1D2, NIN, SELP, NEK2, AVPR1B, MTHFR, MRPS34, UBE2H, ZNF385D, MATCAP2,
CTLA4, DNAJC24, DENND1B, CBLB, TM9SF3, HECW1, KDM5D, IMPG2, R3HDM4, KIFC3, ENSA, AR, ZNF205-AS1, STAG2, SNRPA, KCNC2, CEBPB, DPYSL2, CMAS, RHCE, PSMA5, ZNF35, MAGEA1, HSBP1, XPO4,
MYOZ3, TFEC, IFT122, CDC25C, NECAB3, OPRK1, ATP5MG, ATP6V1F, SMC1A, A2M, PPIB, ERCC6L, PXDN, LOC440434, IL27RA, ALKBH4, TPT1P8, PRSS2, DGUOK, IDH3G, TLR8, ZWINT, PRSS23, CCN2, ANXA2,
TCF15, H3C6, LPAR4, MLF2, VAMP7, FLJ11710, XPO6, GTF2A1, INCENP, POLDIP2, SLC25A40, APEX1, DDB1, GPD2, SLC25A21, MRPL28, LRRC31, VPS26C, CEP85, UCHL3, SLC35F6, FKBP4, ATP6V0A1, TLR6, TMPO,
API5, SP140L, RAB1B, ZNF107, DDX47, ANXA4, RGCC, EMD, SULT1C2, YAP1, CLCNKB, IRAK4, SGK1, CCT5, GPATCH3, TGIF2, SCGB2A1, ADM, LINC00328, DNAJA2, AMIGO2, C2orf42, ACADVL, PARD3, TYRO3,
SLC3A1, TRBC2, PF4V1, UBL4A, UTP20, RND3, SARS1, LSM1, ABCB8, NFIB, RBMX2, DCXR, TIMP1, LYPLA2P1, NUBP2, CENPA, MYOF, NIT2, NAB2, ALG12, PLIN2, AAR2, TKFC, MEIS2, CAMK1,
ATRAID, BARD1, CARD10, HDDC2, KRT23, TSC22D2, PALS2, KCNJ16, LSM5, ST8SIA5, CCDC9, BUD23, ANKRD1, GPKOW, CTAG2, PLEKHA5, GNAS, HIF1AN, LPAR3, RAD51AP1, KRR1, GRK6, SPON2, WASF2, GLRX3,
MAP1LC3C, FOXM1, MAGEC1, CITED2, ABCD4, TMEM132A, OTUD3, GJA1, ATP5PF, PGPEP1, SYF2, GOLM1, SNAPC5, PPP1R7, OPA1, EMC8, ZFTA, ALDH4A1, LYPLA2, SLC25A1, IPCEF1, LRP5L, RMND5A, SGSH, SEC61B,
BCAP31, PSMD9, HSPB1, AVL9, AP4S1, RPS4Y1, CD180, SNX17, ALKBH1, TMOD3, GBA1LP, IRF4, DBT, CNPY4, KLHL18, CASP8, CLBA1, TOM1, PTPA, VPS9D1, LOC730227, TSPO2, MRPL13, RBM19, ROS1
